# GSE201309 1 V 7 MATRINE HUMAN

Organism: Homo sapiens
Source: Enrichr library RummaGEO DrugPerturbations 2025
Set type: genes differentially expressed after treatment with a drug or compound
Resource: https://rummageo.com/

Up-regulated or higher (55):
- RAPGEF4 (Rap guanine nucleotide exchange factor 4)
- MEX3D (mex-3 RNA binding family member D)
- CPNE7 (copine 7)
- CHGA (chromogranin A)
- TAFA5 (TAFA chemokine like family member 5)
- PPP1R15A (protein phosphatase 1 regulatory subunit 15A)
- DYNLL2 (dynein light chain LC8-type 2)
- TUBB3 (tubulin beta 3 class III)
- BRD2 (bromodomain containing 2)
- CCN2 (cellular communication network factor 2)
- ACOT2 (acyl-CoA thioesterase 2)
- ZNF598 (zinc finger protein 598, E3 ubiquitin ligase)
- ABCA7 (ATP binding cassette subfamily A member 7)
- TRIM26 (tripartite motif containing 26)
- MATN3 (matrilin 3)
- PABPC4 (poly(A) binding protein cytoplasmic 4)
- FABP1 (fatty acid binding protein 1)
- PEG3 (paternally expressed 3)
- SOCS3 (suppressor of cytokine signaling 3)
- ICAM5 (intercellular adhesion molecule 5)
- CXXC1 (CXXC finger protein 1)
- SSH1 (slingshot protein phosphatase 1)
- CBX4 (chromobox 4)
- ABCA1 (ATP binding cassette subfamily A member 1)
- SLC6A8 (solute carrier family 6 member 8)
- FRMD1 (FERM domain containing 1)
- CD4 (CD4 molecule)
- CACNA2D4 (calcium voltage-gated channel auxiliary subunit alpha2delta 4)
- MED26 (mediator complex subunit 26)
- RNASE2 (ribonuclease A family member 2)
- DNAJB1 (DnaJ heat shock protein family (Hsp40) member B1)
- HCRT (hypocretin neuropeptide precursor)
- RSRP1 (arginine and serine rich protein 1)
- COL12A1 (collagen type XII alpha 1 chain)
- RNF19B (ring finger protein 19B)
- NANOS3 (nanos C2HC-type zinc finger 3)
- BPIFB2 (BPI fold containing family B member 2)
- SERPINF2 (serpin family F member 2)
- A2M (alpha-2-macroglobulin)
- CD34 (CD34 molecule)
- ZFAND5 (zinc finger AN1-type containing 5)
- AKAP17A (A-kinase anchoring protein 17A)
- EIF4A2 (eukaryotic translation initiation factor 4A2)
- SGK1 (serum/glucocorticoid regulated kinase 1)
- HERPUD1 (homocysteine inducible ER protein with ubiquitin like domain 1)
- FAM53C (family with sequence similarity 53 member C)
- IER5 (immediate early response 5)
- POU2AF3 (POU class 2 homeobox associating factor 3)
- KLHL21 (kelch like family member 21)
- GADD45B (growth arrest and DNA damage inducible beta)
- NXF1 (nuclear RNA export factor 1)
- SERPINA7 (serpin family A member 7)
- TOB1 (transducer of ERBB2, 1)
- HEXIM1 (HEXIM P-TEFb complex subunit 1)
- SERTAD1 (SERTA domain containing 1)

Down-regulated or lower (52):
EGR4, ZNF367, HOXB2, KIF26A, PRSS51, CEACAM18, SYCN, SCN2B, LDLR, ANXA2R, ID1, CENPS-CORT, FLT1, EIF5, TSHZ2, CD1E, HPS6, TRIM13, ZBTB6, CCDC71, ZBTB9, GFRA1, KCNK13, GPR139, ZIC1,
ARRDC3, METTL25B, CAVIN2, PHF13, SLC29A2, SLC40A1, LONP1, DUSP2, LCMT2, DNAAF10, ARL4A, TGIF1, CD300LD, IRF2BPL, APBA1, ZSCAN9, PEX13, SPACA7, ANKRD30B, MYC, CD69, CHST2, CITED2, CISH, TMEM97,
GEMIN4, PERM1

Study: GSE201309
